Gene set: SA-1922796
Species: Homo sapiens
Database: Enrichr library LINCS L1000 Chem Pert Consensus Sigs
Set type: genes differentially expressed after treatment with a drug or compound
Resource: https://maayanlab.cloud/sigcom-lincs/#/Download

Up-regulated or higher (248):
EDN3, TNC, MT1E, PLEK2, NUPR1, GAS1, PDLIM4, TRAF5, RPL10, VPS51, LMOD1, FADS2, GALNT3, CDH17, ADAMTS5, KCTD5, ID3, HDLBP, FUCA1, SDC3, CTNND1, TES, C1QTNF3, ZNF266, MT1X,
CD320, FXYD5, GAS6, ACKR1, LIPG, DNMT1, CST6, TRPS1, SELL, EIF4G1, PMEPA1, RGS16, SRPX, CLTB, EPN2, CLDN8, SPTBN1, PROCR, CHRNA3, SPINK4, BOP1, CNN1, LTBP2, MAGEA1, KRT6B,
KRT5, MMP12, RGS2, UFC1, EPHA3, FAM111A, REX1BD, CHPT1, CTNNA2, ST14, FCER2, PXDN, HDGFL3, PCDH9, CD1E, CXADR, GABRE, SPRR1B, ESD, SELENBP1, LSM5, PMP22, TMEM204, PARP2, TPPP3,
SHCBP1, RUFY2, PEBP1, EIF3K, MAGEA12, COL14A1, ZFP36L2, COL16A1, SORD, RUBCNL, GRWD1, PI3, PFN1, DES, FGFR1, DDX3X, SOX9, MUC2, GREM1, LRRFIP1, CAPG, SERPINA3, ACTB, TPM2, SREK1,
SLC46A3, HEBP2, FGF13, PTGIS, POSTN, MAB21L2, CRABP2, NUP85, CHMP6, CXCL5, PLA2G2A, TRAF3IP2, QPCT, MMP3, WNK1, MAGEA3, CHEK1, CIAO3, TGM2, REG1A, ERGIC3, DSG1, TBC1D31, SYNM, LAGE3,
PNOC, BACE2, SERPINB3, FZD6, NOTCH3, FABP6, SFRP1, FBL, DEFA6, GOLGA8A, OLFM4, LZTFL1, IRX5, SLIT3, FEZ1, KRT7, CFD, SLCO1B3, REG3A, ALDH1A1, CALR, REG1B, RARRES1, AACS, ISL1,
ZNF232, FAR2, GATA3, KRT81, SLC12A2, CDK5RAP1, EFNA5, PRDX2, XRCC1, SLC25A5, RHCG, STC1, STK26, TBX3, TRIM29, KRT6A, EFHC1, MXRA5, SEMA3C, S100A7, SERPINB5, DSG3, FCGBP, OSBPL10, TM4SF20,
SETBP1, ZNF586, MAN2B1, RABEP2, LRP4, EFEMP1, KRT18, EPHB2, TFRC, ZNF331, HOXC6, SERPING1, SLC7A6, CHN1, SPRR1A, MYO1B, KDM3A, KIT, LDOC1, AHNAK, DCPS, TRAPPC3, ZNF432, KRT14, ISLR,
TGFBI, SPAG6, SPRR2B, CXCL8, EIF2S3, GPA33, CTSZ, OAT, MAGEA6, POLR3G, GNAS, SLC19A2, CH25H, TFAP2C, PHOX2B, VAMP8, VIM, IL13RA2, F12, RPIA, CARMIL1, SMC1A, ADAMTS1, CDK5R1, PBX3,
MYBL2, ATP6V0E2, COMP, MOCOS, AHNAK2, PSME4, SF3B2, DEFA5, STK38L, LGALS4, SERPINB4, CD99, MAOA, CDC42SE1, SF3A2, MT1M, MFAP5, OSR2, MLXIP, ATP5F1E, RBM39, AEBP1, ITIH5

Down-regulated or lower (242):
A2M, ADI1, ADM, AGT, AHR, AK4, AK5, AKAP7, AKR1C1, AKR1C2, ALB, ALOX5, AOC1, APOBEC3A, APOBEC3B, APOBEC3G, APPBP2, AREG, ARHGAP29, ARHGEF9, ARMCX1, ATP6V1E1, ATP6V1G1, B4GALT5, BASP1,
BBX, BET1, BEX1, BHMT, C5, CA2, CAMK2N1, CAP2, CAV1, CCK, CCL20, CCL4, CCL5, CCNB2, CCR5, CD52, CD69, CD83, CDK14, CDK4, CDKN1B, CEACAM1, CEACAM5, CEACAM6, CHMP4A,
CHMP5, CHST15, CITED2, CKS2, CLC, CLDN10, CLU, CNIH4, COCH, COG2, CP, CPM, CRYM, CST7, CTNNAL1, CTSL, CTSV, CX3CR1, CXCL9, CYBA, CYP4B1, DDIT3, DEFA4, DIRAS2, DLD,
DLK1, DNAJA3, DNAJB9, DNAJC12, DPP4, DPYSL2, DUSP2, DUSP5, DUSP6, EBNA1BP2, EEF1AKMT3, EGR3, EIF4EBP2, EIF5A, ENC1, ENPP4, EPHX1, ERP44, FAM117A, FGA, FGG, FMO1, FOLR1, FTH1, G0S2,
G3BP2, GALNT12, GGH, GJA1, GLG1, GNS, GPC1, GPRC5B, GSTA1, GZMA, HMG20B, ICAM2, IDO1, IFIT1, IGF2BP3, INTS6, KAZN, KLHL2, KRAS, LGALS3, LGALS3BP, LPAR1, LPCAT1, LRP2, LRRC17,
LTF, LY6E, LYPLA1, MAFB, MARCKS, MBNL2, MCUR1, MET, METTL1, MMD, MRPS16, MYBPC1, NEFH, NID2, NPY, NPY1R, NQO2, NR1D2, NRGN, NTS, OLFM1, OPN3, OXR1, P3H2, PADI2,
PAH, PDE4A, PDE9A, PDP1, PEG10, PEG3, PHLDA1, PIP4K2B, PLEK, PLIN2, PNMA2, POLE3, PPBP, PPP1R1A, PPP1R9A, PRG2, PRKAR2B, PRPF4, PSD3, PSMG1, PTGER2, RAP2A, RASGRP1, RC3H2, RFTN1,
RGL1, RGS4, RIDA, RIPK2, RMI1, RNF167, RNF5, RPS4Y1, S100A13, S100P, SAT1, SCGB1D2, SCGB2A1, SCO2, SELENOP, SERPINA1, SERPINB9, SERPINE2, SERPINI1, SFTPC, SH3GL2, SLC15A2, SLC16A6, SLC1A1, SLC26A2,
SLC2A10, SLPI, SPATS2, SPIN1, SPINK2, SPTSSA, SQOR, STAR, STC2, STX1A, SV2A, SV2B, SYT1, TARP, TCEA2, TCEAL9, TCIM, TDP2, TEX10, TFPI, TFPI2, TGFB1, TIPARP, TMEM106B, TMEM165,
TMEM176B, TMEM260, TNFAIP6, TNFRSF21, TNS3, TSPAN12, TSPAN31, TSPAN6, TUBB4A, TXNRD1, USP13, VCAM1, WFDC1, WNT5A, ZBTB38, ZNF189, ZNF395
